SNAI2
Homo sapiens, Enrichr library LINCS L1000 CRISPR KO Consensus Sigs

Set type: genes differentially expressed after knockdown, knockout, mutation or overexpression of the named gene
Resource: https://maayanlab.cloud/sigcom-lincs/#/Download

Up-regulated or higher (247):
A2M, ABCA3, ABCC3, ABLIM1, ACADVL, ACTN4, ADAR, ADCY9, ADGRF5, AGRN, AHCYL1, AMDHD2, AMOTL2, ANKRD11, ANOS1, ANXA3, AP2A2, AP3D1, AQP3, ARHGAP29, ASS1, ATF3, BST2, CACNA1D, CASP10,
CASP2, CCN1, CCN2, CD55, CD81, CD93, CDKN1A, CDKN1C, CLIC3, CLIC5, COL9A2, CTNND1, CXCL14, CYP4B1, DEGS1, DENND5A, DHCR24, DLC1, DNAJC12, DOCK9, DTX4, DUSP7, EEF1A2, EFNA1, EGFL6,
EPS8L2, ERBB2, ESYT1, EZR, FABP4, FAM50A, FARP1, FBLN1, FBN2, FDXR, FGFR1, FHL2, FILIP1L, FLII, FLRT3, FOLR1, FSTL1, GAB2, GAREM1, GNAS, GPRC5A, HEATR1, HERC6, HIP1, HIP1R,
HLA-B, HOPX, HSPA1A, HSPA6, HSPB8, IFI27, IFI44, IFI44L, IFI6, IFIT1, IFIT2, IFIT3, IFITM1, IGF1R, IGF2BP3, IGF2R, IRAK1, IRF7, IRF9, ISG15, ITPR3, IVD, KAZN, KLF6, KRT17,
KRT18, KRT7, LAMA3, LAMA5, LAMB3, LAMP1, LAMP3, LBH, LGALS3BP, LIMCH1, LPCAT1, LRRFIP1, LY6E, LYPD1, MACF1, MAGED2, MALL, MAP7, MEIS1, MGLL, MGRN1, MKNK2, MSLN, MTCL1, MTUS1,
MVP, MX1, MX2, MXD4, MYH10, NAV2, NCOR2, NDRG4, NEDD9, NEFH, NFATC3, NFKBIA, NOTCH2NLA, NPIPB3, NUP210, NVL, NXN, OAS1, OAS2, OAS3, OASL, OPN3, OSBPL10, PARP12, PCM1,
PDZD2, PEG10, PGGHG, PHIP, PLAAT3, PLEKHA5, PLK2, PLXNB2, PPL, PRKCZ, PRSS8, PTP4A3, PWWP3A, PYGL, QPRT, RAB11FIP1, RBMS1, RBPMS, REC8, RET, RFTN1, RGS16, RHOF, RIN2, RRBP1,
RSAD2, RUNX3, S100A7, SAMD4A, SAMD9, SASH1, SCGB1A1, SCNN1A, SCRIB, SCUBE2, SEC14L1, SEMA3B, SEMA4D, SFN, SFTPA2, SFTPB, SFTPC, SFTPD, SIDT2, SIK1, SIRT3, SIX1, SLC2A6, SLC34A2, SLC75A1,
SLPI, SMARCC2, SNX11, SOBP, SORL1, SOX4, SP110, SPATA20, SPINT1, SPRR2B, SPTBN1, SYNGR3, TACC2, TACSTD2, TAP1, TCIM, TENT5A, TIMM17B, TIMP1, TJP2, TM4SF1, TNFRSF10B, TNFRSF21, TNFSF10, TNNC1,
TPP1, TRIM14, TRIM22, TRIO, TRIP6, TTC39A, TUBB2B, UCP2, USP47, VCL, WDR45, XAF1, ZBED2, ZBTB20, ZC3HAV1, ZDHHC11, ZKSCAN1, ZMAT3, ZMYND8, ZNF185, ZNF512B, ZYX

Down-regulated or lower (243):
ACO1, ACVR2A, ADAMDEC1, AGPAT5, AK4, AKT3, AMD1, ANG, ANKRD49, ANO10, ANPEP, AP5M1, APOB, APOBEC3G, APOC2, APOO, ARG1, ATF1, ATP5F1C, BCL11A, BCL2A1, BPI, BST1, CA12, CA2,
CALB2, CAMP, CAPZA2, CCDC59, CCK, CCL20, CCNA2, CCNB1IP1, CD2, CD200, CD40, CD52, CD59, CDCA4, CEACAM8, CEP55, CHEK2, CHI3L1, CHI3L2, CHMP2B, CHST2, CIAO3, CKS2, CLCA1, CLEC10A,
CLINT1, CNN1, COX6B1, CRIPT, CRYM, CSTA, CXCL5, CXCL9, CYB5R4, CYFIP1, CYP1B1, DBF4, DCK, DCT, DEFA4, DEFA5, DEFA6, DHRS3, DLGAP5, DPYD, DRC9, DRG1, DUOX2, DYRK4, EAPP,
EFEMP1, EFHC2, ELANE, EMP3, ENC1, ENO2, EREG, EVI2A, FABP6, FABP7, FAM171A1, FAR2, FBXO5, FCGBP, FCN1, FST, GABRP, GALNT1, GALNT12, GAPDH, GATM, GCA, GPN1, GPNMB, GSAP,
GSTO1, HBD, HDAC2, HMGB2, HMGCS2, HMGN4, HP, HS2ST1, HSD11B2, HSPA14, HTRA1, ID4, IDH2, IFNG, IFT46, IFT52, IGFBP5, IL33, IL7, IRAK3, ITGB3BP, KLF9, LCN2, LGALS4, LMO4,
LPAR6, LTF, LYZ, MAD2L1, MAGEA6, MAL, MCTP1, MCUB, MDFIC, MGAM, MGAT2, MKKS, MMP12, MMP8, MMP9, MPC2, MS4A3, MT3, MYNN, NDN, NDP, NDUFB8, NEK2, NQO1, NRN1,
NSL1, NTS, NUDT11, NUP37, ODC1, OLFM4, ORM1, OXSM, PARL, PCOLCE2, PDIA3, PDLIM4, PDSS1, PEX11A, PGAM1, PIGR, PLA2G2A, PLEKHF2, PLOD2, PLP1, PLPP3, POLB, POLE2, PPP1R3C, PPP3CB,
PRKACB, PRKAR2B, PRKD3, PRR16, PSMB3, PSMD10, PTGER3, PTTG1, PTX3, QPCT, RAB5C, RAP1A, RARRES1, REG3A, RPA3, RPL29, RPS5, RSBN1, RSL24D1, S100A8, SAR1B, SATB2, SCML1, SCRG1, SDHAF3,
SEC23A, SELENOF, SERP1, SERPINE2, SHQ1, SKP1, SLC16A1, SLC25A14, SMAD1, SMAGP, SNCA, SNRPG, SOCS5, SPC25, SRSF3, STEAP1, TCN1, TF, THAP1, THAP12, TIMM22, TM4SF20, TM4SF4, TMEM123, TMEM14B,
TMEM158, TMEM168, TMEM176A, TMEM38B, TMX1, TNC, TNFRSF11B, TPD52L1, TRA2B, TWF1, UAP1, UGT2B28, USP7, VDAC3, VRK1, WTAP, ZBED8, ZDHHC6
